Organism: Homo sapiens
Source: Enrichr library LINCS L1000 Chem Pert
Set type: genes differentially expressed after treatment with a drug or compound
Resource: https://clue.io/

Up-regulated or higher (70):
AAK1, ADH5, ADH7, AKR1C1, AMZ2, ARHGAP19, ASRGL1, BATF, BCAN, C2CD5, CACYBP, CBLL1, CBX4, CD40, CDC20, CDH3, CDHR1, CEP97, CHRDL1, CLEC4A, CLPX, COCH, COL8A2, COLQ, CYP2J2,
DNTTIP2, DSG2, DTL, EIF4B, ELAC2, EP400, ERG, ERLIN1, FAM13B, FBXO9, FGFR3, GNB5, GPATCH1, GRID2, HADHA, HEY1, HMGXB4, HSPH1, IGHM, ITGB5, ITGB6, JUN, KCNF1, KIDINS220, LOXL1,
MDN1, MELK, NAXD, NPY, NUP62, OGFRL1, PATJ, PKIG, PKP3, POU3F2, PTK2B, RBM15B, SH3BP5, SMC1A, STX1A, SYNGR3, ZWILCH, ZWINT, ZXDB, ZXDC

Down-regulated or lower (65):
- ABCG1 (ATP binding cassette subfamily G member 1)
- ABHD2 (abhydrolase domain containing 2, acylglycerol lipase)
- ADAR (adenosine deaminase RNA specific)
- ADRA1A (adrenoceptor alpha 1A)
- APMAP (adipocyte plasma membrane associated protein)
- ASAP3 (ArfGAP with SH3 domain, ankyrin repeat and PH domain 3)
- ASCL1 (achaete-scute family bHLH transcription factor 1)
- ATF4 (activating transcription factor 4)
- BPIFA1 (BPI fold containing family A member 1)
- CACNB1 (calcium voltage-gated channel auxiliary subunit beta 1)
- CALML5 (calmodulin like 5)
- CARMIL1 (capping protein regulator and myosin 1 linker 1)
- CBFA2T2 (CBFA2/RUNX1 partner transcriptional co-repressor 2)
- CDC14B (cell division cycle 14B)
- CDK1 (cyclin dependent kinase 1)
- CHMP6 (charged multivesicular body protein 6)
- CHN2 (chimerin 2)
- CHRNA4 (cholinergic receptor nicotinic alpha 4 subunit)
- COPS7B (COP9 signalosome subunit 7B)
- CTNND1 (catenin delta 1)
- CTTN (cortactin)
- DSN1 (DSN1 component of MIS12 kinetochore complex)
- ENPP1 (ectonucleotide pyrophosphatase/phosphodiesterase 1)
- EPS8 (EGFR pathway substrate 8, signaling adaptor)
- FERMT2 (FERM domain containing kindlin 2)
- GCLC (glutamate-cysteine ligase catalytic subunit)
- GJD2 (gap junction protein delta 2)
- GNG5 (G protein subunit gamma 5)
- HDAC6 (histone deacetylase 6)
- HLA-DRA (major histocompatibility complex, class II, DR alpha)
- HTATSF1 (HIV-1 Tat specific factor 1)
- IGF2R (insulin like growth factor 2 receptor)
- IGFALS (insulin like growth factor binding protein acid labile subunit)
- IGFBP1 (insulin like growth factor binding protein 1)
- IGFBP2 (insulin like growth factor binding protein 2)
- ILK (integrin linked kinase)
- INPP1 (inositol polyphosphate-1-phosphatase)
- ITGB3 (integrin subunit beta 3)
- KIF22 (kinesin family member 22)
- KLK13 (kallikrein related peptidase 13)
- L1CAM (L1 cell adhesion molecule)
- LAMB4 (laminin subunit beta 4)
- NALF2 (NALCN channel auxiliary factor 2)
- NPBWR2 (neuropeptides B and W receptor 2)
- NR2F6 (nuclear receptor subfamily 2 group F member 6)
- NRSN2 (neurensin 2)
- NRTN (neurturin)
- OR10J1 (olfactory receptor family 10 subfamily J member 1)
- PAIP1 (poly(A) binding protein interacting protein 1)
- PIGB (phosphatidylinositol glycan anchor biosynthesis class B)
- PMP22 (peripheral myelin protein 22)
- PMPCA (peptidase, mitochondrial processing subunit alpha)
- PNLIPRP2 (pancreatic lipase related protein 2 (gene/pseudogene))
- PRRC2C (proline rich coiled-coil 2C)
- PSMD10 (proteasome 26S subunit, non-ATPase 10)
- RARB (retinoic acid receptor beta)
- SEC63 (SEC63 protein translocation regulator)
- SHTN1 (shootin 1)
- ST3GAL6 (ST3 beta-galactoside alpha-2,3-sialyltransferase 6)
- ST6GAL1 (ST6 beta-galactoside alpha-2,6-sialyltransferase 1)
- TM4SF1 (transmembrane 4 L six family member 1)
- TMEM109 (transmembrane protein 109)
- TMEM230 (transmembrane protein 230)
- TSPAN4 (tetraspanin 4)
- ZNF821 (zinc finger protein 821)

Set: CPC013 HEPG2 6H-s1011-10.0
